GPAA1
Homo sapiens, CM4AI KOLF21J CRISPRi Gene Perturbation Atlas, Harmonizome

Up-regulated genes (205):
ABI3BP ACVR1C ADPRH AGAP2 ALOX15 ALOXE3 ANKRD33 ANKRD55 ANXA1 APOF APPL1 ARL5C ARL8B ARMCX5-GPRASP2 ARSF ARSI ASB11 ASCL2 ATP5MGL BCL2L15 BRCC3 BTBD3 BTNL2 C22orf31 C3orf80
C4orf50 C4orf54 C5AR2 CACNA1S CARNS1 CBLN3 CCDC170 CCDC185 CCL27 CCR1 CD164L2 CDH11 CDH17 CFAP97D1 CFHR1 CGB7 CLDN2 CLEC4G COX6A2 COX7A1 CPB2 CPLANE2 CPQ CSNK2A2IP CTAGE9
CTXN2 CXCL2 CXorf58 DEDD2 DKK2 DMP1 DRD5 DRP2 EBLN1 ECM1 ELOVL3 ELP3 ERCC2 EXOC3L1 FAM199X FAM228A FANCD2 FCMR FGFBP2 FOXA2 GAGE10 GARIN2 GATA2 GBX2 GCOM1
GDF6 GDPD5 GJD2 GLYAT GMPS GOLGA6B GOLGA6D GOLGA8N GSTM5 GTSF1 H4C15 HECTD4 HLA-DQB2 HMGB4 HPS4 HPX HTR3C HVCN1 IFNK IGFL4 IL1A IL20RB IL36R ITGA8 ITGB3
KCNK4 KIF2B KLK11 KRT20 LCN15 LHX5 LOC112694756 LOC124900192 LOXHD1 LRRC31 LRRC71 LST1 LTB LYVE1 MAFK MAGEA11 MECOM MGAT4D MILR1 MPP4 MRPS30 MSX2 MT1H MT1HL1 MYZAP
NACA2 NANOS3 NDST4 NIPAL4 NLRP4 NOXO1 NPR1 NR6A1 NTRK2 OASL OIT3 OR10A2 OR11H4 OR1B1 OR1L6 OR4D9 OR52H1 OTOF OTOP2 P2RX2 PABPC1L2B PCDHA6 PCDHB6 PCDHB7 PCDHGA3
PDCD1 PENK PHB2 PHF24 PITX3 PLCH2 PLEKHG7 POU2AF1 PPBP PRAMEF20 PRSS33 RAG2 RANBP3L RGR RNF34 ROBO4 S100A14 S100G S100Z SAE1 SCN3A SCPPPQ1 SGCA SLC6A7 SLMAP
SNTN SPINK7 SSC5D ST6GALNAC5 TAT TBC1D3L TBX10 TDRD6 TEX38 THEM5 THPO TKTL1 TLDC2 TMEM278 TMEM41A TNFRSF14 TOPAZ1 TRAF3IP3 TRPV3 VASH2 VSIG10L2 VWC2L WDR46 WDR97 WNT16
WTAP ZC3HC1 ZFP92 ZNF648 ZSCAN5B
